# CPC006 HCT116 6H-BRD-K53903639-80.0

Organism: Homo sapiens
Source: Enrichr library LINCS L1000 Chem Pert
Set type: genes differentially expressed after treatment with a drug or compound
Resource: https://clue.io/

Up-regulated or higher (146):
PNLIPRP2 CEP72 APLNR FOXC2 HLF XPNPEP2 ANKRA2 NR3C1 DCP1A AURKA KIF5C BTBD7 HLTF ITGB3 CIB2 NOSIP ACOX1 BMP15 SYTL2 SLC35F2 EPS8 ARTN EPN2 IL22RA1 HLA-DRA
PACSIN3 TEDC2 COL18A1 DDX27 COPS7B BCAT2 HEG1 FPR2 DR1 SKIC2 CYLD CNOT8 CNOT3 DSG2 CLEC4A MPC2 CDV3 AFF1 NIBAN1 CCDC40 BCLAF1 AIRIM GNAI3 GRM1 ICAM3
ATAD2 PMS2P3 APRT ASB4 ADCK2 AKT1 ELK1 HEBP1 ATP6V0A2 ERG CD7 CCDC91 GGTLC1 NR2F6 ATP2B3 SNCA KLHL26 ENPP1 LINC00574 CYP2E1 C6orf62 ITGA7 ATP8A1 DPT PLS1
CDKN2D PMP22 ANKRD26 ASGR2 GJB3 EZH2 RSU1 ZNF83 EGFR CMAS CALHM2 FNDC4 CAPN9 ACAT2 DNAJC16 KCNH6 IGFBP1 HDC TMEM97 ATXN2L ATP5PD ART3 B9D2 BBIP1 PLXNA1
MYO10 RARB CEP85 TMEM230 NRXN2 DRD1 BRD3OS HNRNPH2 CD3E AKAP10 PMPCA ATP6V1C1 DNASE1L2 ATP13A1 PLEKHH3 COX5A CALM1 ACO2 BTNL2 NTRK2 NRTN AZGP1 SKP1 NPBWR2 LYRM1
PROS1 HEMK1 NRSN2 HBS1L ITGB5 NOS3 EMC8 APOE APOOL ST3GAL6 BAX ZNF862 ERG28 GP9 GFAP CDC14B APMAP ATP6V0A1 DTX2 IL27RA DYRK2

Down-regulated or lower (60):
- ACHE (acetylcholinesterase (Yt blood group))
- AGPAT5 (1-acylglycerol-3-phosphate O-acyltransferase 5)
- AHNAK (AHNAK nucleoprotein)
- AKR7A3 (aldo-keto reductase family 7 member A3)
- AMDHD2 (amidohydrolase domain containing 2)
- BAHCC1 (BAH domain and coiled-coil containing 1)
- BBIP1 (BBSome interacting protein 1)
- BBS4 (Bardet-Biedl syndrome 4)
- CDK10 (cyclin dependent kinase 10)
- CEP57 (centrosomal protein 57)
- CHD3 (chromodomain helicase DNA binding protein 3)
- CLASRP (CLK4 associating serine/arginine rich protein)
- CLINT1 (clathrin interactor 1)
- CNDP2 (carnosine dipeptidase 2)
- DBP (D-box binding PAR bZIP transcription factor)
- DDT (D-dopachrome tautomerase)
- DPP6 (dipeptidyl peptidase like 6)
- DSP (desmoplakin)
- DTL (denticleless E3 ubiquitin protein ligase adapter)
- DTNA (dystrobrevin alpha)
- DYNLL1 (dynein light chain LC8-type 1)
- ECEL1 (endothelin converting enzyme like 1)
- ELK4 (ETS transcription factor ELK4)
- ESR1 (estrogen receptor 1)
- EXT1 (exostosin glycosyltransferase 1)
- FAM171A1 (family with sequence similarity 171 member A1)
- FAT1 (FAT atypical cadherin 1)
- FDFT1 (farnesyl-diphosphate farnesyltransferase 1)
- FMO2 (flavin containing dimethylaniline monoxygenase 2)
- GNL3L (G protein nucleolar 3 like)
- HAUS5 (HAUS augmin like complex subunit 5)
- HAVCR1 (hepatitis A virus cellular receptor 1)
- HINT1 (histidine triad nucleotide binding protein 1)
- HIPK3 (homeodomain interacting protein kinase 3)
- IFNA2 (interferon alpha 2)
- IL6ST (interleukin 6 cytokine family signal transducer)
- IPPK (inositol-pentakisphosphate 2-kinase)
- JPT2 (Jupiter microtubule associated homolog 2)
- KCNA6 (potassium voltage-gated channel subfamily A member 6)
- KCNJ12 (potassium inwardly rectifying channel subfamily J member 12)
- KNG1 (kininogen 1)
- KSR1 (kinase suppressor of ras 1)
- LOC100508797
- MAP4K5 (mitogen-activated protein kinase kinase kinase kinase 5)
- NIPSNAP1 (nipsnap homolog 1)
- NPC1 (NPC intracellular cholesterol transporter 1)
- PLA2G2E (phospholipase A2 group IIE)
- PLEKHM1 (pleckstrin homology and RUN domain containing M1)
- PRR15L (proline rich 15 like)
- PRR7 (proline rich 7, synaptic)
- PTK2B (protein tyrosine kinase 2 beta)
- RAC2 (Rac family small GTPase 2)
- RFX5 (regulatory factor X5)
- RUVBL1 (RuvB like AAA ATPase 1)
- SH3BP5 (SH3 domain binding protein 5)
- SMNDC1 (survival motor neuron domain containing 1)
- TIMM9 (translocase of inner mitochondrial membrane 9)
- TMCO1 (transmembrane and coiled-coil domains 1)
- VPS72 (vacuolar protein sorting 72 homolog)
- XPNPEP1 (X-prolyl aminopeptidase 1)
